Organism: Homo sapiens
Source: Harmonizome dataset Carcinogenome Chemical Perturbation Carcinogenicity Signatures
Set type: small molecule perturbation
Association: gene-small molecule perturbation associations by differential expression of gene following small molecule perturbation
Measurement: gene expression by L1000 assay

Increased expression (11):
- GPER1 (G protein-coupled estrogen receptor 1)
- CNRIP1 (cannabinoid receptor interacting protein 1)
- HDGFL3 (HDGF like 3)
- VAV3 (vav guanine nucleotide exchange factor 3)
- BEX3 (brain expressed X-linked 3)
- KDM5D (lysine demethylase 5D)
- TIPARP (TCDD inducible poly(ADP-ribose) polymerase)
- ST3GAL5 (ST3 beta-galactoside alpha-2,3-sialyltransferase 5)
- NFIL3 (nuclear factor, interleukin 3 regulated)
- DDX10 (DEAD-box helicase 10)
- EIF1AY (eukaryotic translation initiation factor 1A Y-linked)

Decreased expression (12):
HACD3 HAT1 NGRN RGS2 SMNDC1 IFRD2 TMEM115 LOC124905557 SMC1A KDM5C SMARCA1 INPP4B

Set: CRCGN017_MCF10A.TP53.M_24H:K19
sodium 4-((e)-{5-methoxy-4-[(e)-(4-methoxyphenyl)diazenyl]-2-methylphenyl}diazenyl)benzenesulfonate 99.61 um perturbation at 24 h in MCF10A.TP53.M (Carcinogenome)
